Organism: Homo sapiens
Source: Harmonizome dataset CMAP Signatures of Differentially Expressed Genes for Small Molecules
Set type: small molecule perturbation
Association: gene-small molecule associations by differential expression of gene following small molecule perturbation
Measurement: gene expression by microarray

Increased expression (99):
ZBTB7A, ALOXE3, KCNK1, ALDH1L1, MAL, CACNB1, MSC, CHRNB2, MR1, ZHX3, GIT1, PCSK6, CCND2, RPL14, SHC3, MEFV, PCDH9, TPMT, EPHB6, FMO5, MEAK7, MTHFR, GGA1, CELA2A, CTIF,
PAPOLG, ADD2, ACKR5, DNAJC1, FSTL3, GLRA1, HYAL2, ZNF747, SULT4A1, ARMC9, TRIM29, CRAT, SLC35D1, CORO1B, BCAS3, PIGZ, ZER1, CD160, ETV7, CUL3, RUFY3, AREG, YY1, MMP25, GLI3,
EEF2KMT, TRAM2, TRIM16, CDC14A, ZNF609, EHD1, B9D1, TLN2, DCAF15, SMAD3, ICAM1, TFR2, PTCRA, SRCAP, GPC1, SMG7, LMNA, CAPN15, SLC11A1, CNOT4, GNA11, MRAS, PFKFB2, RHBDF2, MAOA,
TNNT1, SELPLG, RHOD, ESRRA, GPR35, POU6F1, CXXC4, IZUMO4, DNAI7, DSG2, SLC23A2, CACNB3, SYNE2, OPRL1, RPS28, OCLM, NECTIN2, TBCD, COL4A2, CNGB3, SPTBN5, IGFBP2, NQO1, CYTH1

Decreased expression (98):
ACTL6A, AGBL5, AIM2, ANKRD13C-DT, AP1G1, ARFGAP1, BATF, BCOR, BOLA1, C11orf68, CASP7, CCNL2, CDIPT, CDK3, CFAP44, CLGN, COL15A1, COMMD3, CPNE1, CSK, CX3CR1, DNAAF2, DNAJA3, ERCC8, FADD,
FANCC, FANCF, FBXO5, FUBP3, GIMAP6, GNA12, GRAMD1B, GTF2F2, H2AC14, HEATR3, HELLS, IMPACT, ITGA2, ITPKB, KIF18A, KIFAP3, KLHL21, LINC00115, LINS1, METTL22, MICU2, MMP2, MRPL49, MT1HL1, NCAPH,
NPIPB3, PHC1, PIAS3, PIP5K1C, PJA1, POLR2F, PRDM13, PTX3, PXMP4, RAD51AP1, RBBP5, RELB, REV3L, RPA4, S100A9, SASH3, SCRIB, SFXN1, SGTA, SH3YL1, SLC26A2, SLC9A1, SMPDL3A, SOHLH2, SPC25,
SREBF1, STBD1, SURF2, SUV39H1, TAF1A, TEP1, TET3, TINF2, TMEM184C, TMOD3, TOPORS, TPST2, TRAPPC2L, TRIM28, TSPYL2, USP32, USP5, WRAP73, YY2, ZBTB48, ZNF37BP, ZSCAN16, ZSCAN5A

Set: talampicillin-2954
